Organism: Homo sapiens
Source: Enrichr library L1000 Kinase and GPCR Perturbations
Set type: genes differentially expressed after knockdown, knockout, mutation or overexpression of the named gene
Resource: https://clue.io/

Up-regulated or higher (300):
NCSTN, TNPO2, SLIT1, IL24, CTAGE1, PLEKHO1, PRKCE, VENTXP1, PHAF1, LECT2, MED17, GAGE1, DPY19L1P1, ITGB1BP2, MMP12, CLEC1A, MDM2, B3GALT5, RAP2B, LRFN3, C11orf58, ATXN3L, RIN3, GBA1LP, VCPIP1,
DDX49, LINC00474, TTTY14, FLT1, CYP2A7, CFAP44, TRIM27, MRPS18C, SOX1, PACS1, AP1G1, TLR3, MYO15B, ZNF174, LAMA4, POLL, KLHL1, ZFAND3, OR7C1, EIF3J, HPX, C22orf46P, CCNP, PCSK1N, PREX2,
NXPH4, THAP9, ELOVL4, DNTTIP2, ZCCHC4, YY2, TRABD, PHEX, CHD5, CBLIF, SPIN2A, HTR1E, ZKSCAN1, LAMA1, ZMAT5, NBEA, MOB1A, NPY5R, RAPGEF2, LOC100134713, CUL4A, EFCAB6, SOCS6, MTHFR, SCARF1,
AFAP1, RAPSN, SEC24D, GRIK3, SYT13, ADARB2, IL12B, PTPN21, MAP1A, PTPRE, ATPAF2, CCNL1, TIMM8A, FAM224A, CEP290, ZNF3, PIAS1, GPR37, BAIAP2L2, TTI2, PRR3, HCRT, IL18R1, KANK3, LINC01963,
HES1, EWSR1, LLPH, GUCY1B2, CANT1, RABEP1, PTPRH, C3orf36, NRDE2, TCF20, DOK2, MIS12, DCHS1, UST, IFT140, AFDN, KRT12, TCAP, B3GALT4, CTSE, KCTD13, TNNT3, SIRT5, CEP152, RNF2,
URB1, CAB39L, NOX3, GART, LOC100131510, TIGD6, CREBL2, FN3K, SLC4A4, PLEKHA5, TNNI3K, P4HTM, OLFML1, LPCAT3, JHY, TAF9, CLEC4A, MEGF8, OR7E87P, FBXW2, GABBR2, PHF14, COL19A1, OCM2, PLA2G10,
MILR1, ARHGAP22, GCNT4, UBQLN2, GLUD2, TRMT44, SLC35E2B, ATP2A2, TRMT9B, LOC100287483, C3orf52, EID1, PPARA, LOC100505960, NOD1, RGS7, KCNA2, CRYBA1, HTRA2, KCNK13, ZC3H14, GLA, PRPH2, IFNA16, SLC35A3,
MLNR, TAF6L, SLC25A30, TMEM156, ID3, H2BC10, GCGR, FMO5, KIAA1549L, FAM182B, NEUROG3, DCC, HLA-DOA, MSH4, FIP1L1, NOP14-AS1, GTF2F2, PCID2, GYPE, ATP4B, TRIM15, ZMYM6, IMPG1, ITGB1, FRS3,
MASP2, H3-4, PSORS1C1, RGSL1, PDE12, OGFOD3, GRPR, MUC5B, ASMT, ARHGAP24, SPTLC3, SCN3B, LIFR, KLHL22, FAM13C, HCK, NOVA1, PTPN11, IL5, FBXO24, LOC100127886, IGSF6, BTC, H1-10, GORASP2,
NOL10, METTL16, LILRB3, SERTAD3, SORCS3, NPVF, MYOM1, PAPOLB, ZNF133, FTSJ3, EFNB1, TBL1Y, ADRA1D, PPP2R1A, PAFAH1B1, ZCWPW1, ZNF780B, STAM2, ERAP1, ANKRD34C, RABEPK, SSTR3, ZKSCAN8, SEC24B, PPP4R4,
ATF7, ANKRD17, GATB, TIE1, CEP164, IFT27, PLSCR2, PLA2G6, TMOD2, DLGAP1, PSG11, ZNF280B, NPR3, LYRM9, RASAL2, KATNIP, SLC19A3, SRF, ZNF764, NRP1, OBSCN, GPR4, DDX3X, NFASC, MRPS18B,
WDR45B, RARS2, DUSP26, YIPF1, ZNF467, DDX60, LRRC37BP1, COQ7, RHBG, COX6A2, SOX4, ONECUT1, HIPK3, ARRB1, PCDHB17P, SYNGR3, MED31, GAD1, MAP2K5, IRS1, LOC92249, EPS15L1, FAM76A, IFNA2, RAB33A

Down-regulated or lower (300):
PLA2G3, CNOT1, RPS15, PGK2, NPC1L1, CCNL2, KRTAP5-9, CHRNA2, RGCC, KCNK7, TMEM63A, IGF1R, AGFG1, ORC2, TEX11, AKR7A3, GABARAPL3, PHTF2, RECQL4, EOGT, FUT3, TATDN2, CTRL, TAFAZZIN, SQLE,
B3GNT4, NPHP4, ALDH4A1, CCDC57, AP5M1, CCR5, GRIP2, RPL39, ASPM, MAP4K2, ATP5F1D, DAB2, PMS1, CWC25, RIMS3, PTCH1, ZNF473, PHF20L1, STK11, FNDC8, IARS2, LOC646934, PROZ, KCTD2, KRT37,
TBC1D1, RPS15A, CLDN14, BCKDHA, ARPIN, RMND5B, POT1, FGF22, CYTH3, CLDN6, POMT1, LRRN3, SOCS7, FLJ11710, TRIM14, PGP, TES, CDC42EP2, EMILIN1, SNPH, UFL1, PRPS1L1, PRKACG, ARF5, FHOD1,
ZFTA, ADSS2, STAM, MYO6, LRP8, CHD4, RRM2, LINC02249, ZMYND8, ZBTB40, AOC4P, ADH7, ZNF654, MTARC2, GNPAT, ZKSCAN3, NUBP2, OPLAH, CLSTN1, SPHK2, SKP2, GOLGA2, LDB1, EXD3, DPF2,
NIPBL, NECTIN1, HFE, IZUMO4, PRRC2C, TRIM17, UBQLN3, ETV7, SFMBT1, PAK6, PHLDB1, SLC13A4, OTUB1, CYLC1, SYCP2, RNGTT, C2orf72, SEMA4G, NAA80, BTN1A1, HERC2P3, RPS3A, S100A5, ALG8, RHPN1-AS1,
RUFY2, LTB4R, KSR1, KDM4D, MRPL35, OSBPL10, LYPLA1, ZNF692, NDUFAB1, PKP3, PNLIPRP1, NDE1, DLX4, CCT5, LRRC61, EVPL, FABP1, H2AC14, PCGF1, CCNO, B4GALT5, CATSPERZ, SLC38A12, BUB1, PPP2R5B,
PURA, FTSJ1, PMM2, USP5, HAX1, LRRC31, CRADD, CDC25A, EBI3, ZMPSTE24, FAM3A, TRIM66, FAHD2A, IRX4, EPB41L1, DDC, PNMA2, FBP1, SLCO1A2, ERICH1, ASAP3, DNM2, NTHL1, SLC29A2, SNTB2,
ORC6, GNL3LP1, MAFG, TMEM126B, PIKFYVE, HSF2BP, CSNK1A1, GIPR, MSH2, PPIB, ZPBP, DONSON, NPHS2, C1orf35, SLC45A2, COQ3, SIGLEC8, THOC5, ACR, MAS1, LTC4S, MLH3, PKDREJ, KIF5C, NKTR,
INPP5E, HDAC7, ESPL1, PSMB1, NDRG3, BCORL1, NIF3L1, CCDC70, BTN2A2, MGAT5, PLEKHG3, AKAP13, ZNF408, UCP3, OTULINL, PLAAT2, PLK3, KLF5, GMCL1, ATP6V0A2, LSM2, PFKFB4, HSD17B7, NDUFS1, SMG6,
PPDPF, LARGE1, KRT33A, MYCNOS, TUT4, DSC2, SNRPB2, FZR1, IP6K1, MOB4, GTF3C1, MVD, UBE2D2, OR1D2, AKAP4, H2BC13, APBB1, RFX7, BRIX1, GSTO1, LRRC40, AMMECR1, SASH1, RNF19A, A4GNT,
NDUFB6, CHKA, LDLR, MYO9A, GPR157, CHAT, HTR6, DNM1, LAD1, TRIM9, LAMA5, ANKRD49, LDHB, DDX18, PLA2G4A, BCL9, MOSPD3, PRND, CERS2, UMPS, NSG2, CASP8AP2, SLC5A2, DIAPH1, CDKN2B,
SCARB1, VDAC3, LGALS13, RBM5, NAA11, FMO1, ELF2, SH2B1, GOLGA8A, SETD4, PALB2, EDRF1, HOXD9, PHF7, PLEKHB1, LOC399491, TONSL, NOS3, RPS14, ARAP1, C13ORF41, CYLC2, FURIN, N4BP2L2, YBX2

Gene list: LPHN1 knockdown 96h A375
